Set: BRD-K25591257_-666_MCF7_6.0_h_10.0_um
Species: Homo sapiens
Database: Harmonizome dataset LINCS L1000 CMAP Signatures of Differentially Expressed Genes for Small Molecules
Set type: small molecule perturbation
Association: gene-small molecule associations by differential expression of gene following small molecule perturbation
Measurement: gene expression by L1000 assay

Increased expression (22):
SCGB2A1, CYP2B7P, NIBAN1, UCHL1, RAB11FIP1, KLF4, CLIC5, STK39, ARL4A, CEACAM6, FSD1, SCGB1D2, DKK3, CEACAM5, 1060P11.3, HPGD, HSPA8, TPST2, PAPSS2, TMSB15A, C14orf132, CEACAM7

Decreased expression (37):
ASPM, BUB1, CENPA, CENPE, CENPF, CHI3L2, DLGAP5, FERMT2, GBP1, GPSM2, IFRD2, IGHM, KANK1, KIF14, KIF20A, KRT7, KYNU, LTF, MFAP5, MKI67, NFIB, PCSK1, PLK1, PSRC1, REG3A,
RNF167, S100A2, SELENOP, SLC1A3, SLC39A8, SOX9, SPTBN1, SRC, SRPX, STX1A, TACSTD2, TOP2A
